Organism: Homo sapiens
Source: DSigDB
Evidence: expression signature from Connectivity Map microarrays

Up in MCF7 cells (2):
CYP1A1, CYP1B1

Down in PC3 cells (18):
- TFAP2A (transcription factor AP-2 alpha)
- YWHAE (tyrosine 3-monooxygenase/tryptophan 5-monooxygenase activation protein epsilon)
- ARHGDIA (Rho GDP dissociation inhibitor alpha)
- FLT3LG (fms related receptor tyrosine kinase 3 ligand)
- PXN (paxillin)
- SLC11A1 (solute carrier family 11 member 1)
- MAP1A (microtubule associated protein 1A)
- SSX1 (SSX family member 1)
- PTGER3 (prostaglandin E receptor 3)
- TJP3 (tight junction protein 3)
- ZC3H7B (zinc finger CCCH-type containing 7B)
- CALR (calreticulin)
- ANK2 (ankyrin 2)
- DMP1 (dentin matrix acidic phosphoprotein 1)
- GRM8 (glutamate metabotropic receptor 8)
- AZGP1 (alpha-2-glycoprotein 1, zinc-binding)
- HMGA1 (high mobility group AT-hook 1)
- CD6 (CD6 molecule)

Up in PC3 cells (16):
- ANKRD12 (ankyrin repeat domain 12)
- ATP6V0E1 (ATPase H+ transporting V0 subunit e1)
- EEF1D (eukaryotic translation elongation factor 1 delta)
- EEF1E1 (eukaryotic translation elongation factor 1 epsilon 1)
- EIF5B (eukaryotic translation initiation factor 5B)
- ENO1 (enolase 1)
- NUCKS1 (nuclear casein kinase and cyclin dependent kinase substrate 1)
- PGK1 (phosphoglycerate kinase 1)
- RAB2A (RAB2A, member RAS oncogene family)
- RHEB (Ras homolog, mTORC1 binding)
- RPAIN (RPA interacting protein)
- TFG (trafficking from ER to golgi regulator)
- TWF1 (twinfilin actin binding protein 1)
- TXN (thioredoxin)
- UTP18 (UTP18 small subunit processome component)
- VDAC3 (voltage dependent anion channel 3)

Compound: cefalonium
